Organism: Homo sapiens
Source: Harmonizome dataset Carcinogenome Chemical Perturbation Carcinogenicity Signatures
Set type: small molecule perturbation
Association: gene-small molecule perturbation associations by differential expression of gene following small molecule perturbation
Measurement: gene expression by L1000 assay

Increased expression (21):
HBA1, HBB, SLC37A4, SPAG4, PTGS2, FUT1, TPD52L2, USP7, KDM5D, SLC27A3, DDX3Y, POLE2, EIF1AY, ECD, TMEM186, KLHL21, DSCC1, USP9Y, WIF1, ERI2, NMU

Decreased expression (20):
COG2, TSPAN4, ADH5, SMC1A, IGFBP7, STK25, KDM5C, WASHC4, SMNDC1, SSR3, RHOF, DUSP4, FOXN2, UBA1, BASP1, TKT, IFT88, TIPARP, PUDP, ZNF516

Gene list: CRCGN017_MCF10A.WT.HP_24H:D15
galangin with tcdd perturbation at 24 h in MCF10A.WT.HP (Carcinogenome)
